Organism: Homo sapiens
Source: Harmonizome dataset GEO Signatures of Differentially Expressed Genes for Viral Infections
Set type: virus perturbation
Association: gene-virus associations by differential expression of gene following viral infection
Measurement: gene expression by microarray

Increased expression (300):
LINC02897, KRABD3, MAPK10, TBC1D7, PRR11, TCL1A, SPINK7, IFNA16, CDK11A, YY1, STK11IP, GJC1, ZC3H12C, C9orf85, ABHD14B, ABCA5, VCF1, FLRT3, PTX3, MYO5B, B3GALNT2, CFAP300, HES3, MOG, STAMBPL1,
PPEF2, SPEF1, ARHGAP45, PPP2R2A, ABCA1, HOXA11, TMEM154, RHEBL1, LTB, PGC, LPAR3, SUPV3L1, HSPB9, ANKLE1, CORO1B, LMTK1, PLA2G4D, SIPA1L2, CALHM2, EFCAB11, CILP2, PKDREJ, MSH5, SSRP1, DUSP10,
FRAS1, OR2M4, FAM181A, PRMT2, EIPR1, ZNF19, IFT172, ZBTB7A, G6PD, BRCA2, SLC4A5, RIPOR3, PPP1R1C, STARD4, RPA2, BMP2, PHTF2, FPGS, BNIP2, SGSM1, TIPE3, OR11L1, LCORL, TERT, USP20,
SCAF8, NECAP2, NRIP1, ITIH4, PART1, AMDHD1, GUSB, SLC4A4, NEXN, DRC11, THSD1, PPP1R2, PSMA8, SIGMAR1, SLC35D2, SUPT7L, SAMD9L, SLC16A9, NRG1, CNOT6, PSG4, ELAC2, PNMT, IFIT3, ABCD1,
RHOT1, SMU1, HOXC10, ZBTB7B, HCN3, RUVBL2, TOMM20L, HOXA2, STAC3, OGFOD2, QPCTL, BST2, DCAF17, NSUN7, NIPBL, TADA1, FGD4, C9orf40, TACC2, THAP1, KLF4, ALX3, TCIM, C19orf25, S100A8,
DAB2IP, ZNF70, FAM193A, TBPL1, GTPBP3, REPS2, ANKRD40, THY1, MAGEA4, C16orf82, PDZK1, PHF20, TJP3, KBTBD6, NAP1L4, SCNN1D, TRIM25, MRPL45, RUSF1, DRG2, PDCD2L, ZNF532, CMC1, APMAP, XDH,
SESN3, SACK1F, GFM2, CPN1, ZMAT4, SLC39A10, BCAR1, SMS, CCDC27, RPS10, CYP11A1, COPB2, SNTG2, THBS1, RRN3P3, ANKRD23, GPATCH3, TJAP1, CDY2A, TRAF3IP2, FAM78B, ZNF624, LOC100131581, C15orf40, ALG3,
VPS4A, TNFRSF25, DMRT3, TTC31, ACAP2, CECR3, KLHL6, STUB1, SLC25A25, METTL1, IL17B, CENPM, RNASE10, DTYMK, SPINK1, POLR2G, NAT1, SACK1D, TMX1, SCGB1A1, ZNF226, INTU, ODAD3, ADAM32, WHRN,
NOL6, ASPN, LYZL1, ALKBH4, IL6, PER2, TTC3, PSD, PLEKHG3, HCP5, PLAAT4, ADORA1, NPTX1, NR1D2, LRBA, TNNI3, C18orf54, LOC100505776, WAPL, GNL3, NODAL, TMT1A, SSTR3, NAPEPLD, TMEM217,
SNORD116@, FHL2, TRPV6, ARFGAP2, CNOT8, GPR15, TMEM88, CRELD2, VSIG4, FAM151B, YRDC, KRTAP1-1, DNA2, CCDC9B, IFNA10, UBQLN2, FAAH2, FOLR1, NR4A1, DHDDS, TNIP3, TMCC3, PLN, SDCBP, SPTB,
KLK2, PLXNA1, CLCNKB, AR, OR8D4, PSMC4, SCYL3, HAP1, GUCA2A, PRDX1, SMTNL2, RAVER2, CLEC4E, PIGS, RILPL2, TRAF7, IL15RA, LONP1, SLC12A3, SOCS3, REST, LINC02880, WASHC1, ME2, ORC6,
EML3, GC, CORIN, TRMT1, TSGA13, MFSD8, ZIC3, SIGLEC6, HLA-H, VAX2, CA1, SLFNL1, PRMT8, NGF, EWSAT1, RBM47, ART3, ZNF726, PKM, SLC6A7, ENTPD8, RAG2, TEX44, KRT16P3, TACR1

Decreased expression (300):
RLBP1, QRFP, MTUS2, GPC6, SGCD, FOXP4, H2AC16, JAGN1, SLC10A6, ARHGAP8, TTC36, TRIM50, CBS, RETREG1, DNAH8, PMEPA1, CCDC51, ZFAND6, CACNA1I, SIRAL2, GCLC, REG1A, UGGT2, LGMN, TOMM40,
RPLP1, ZNF432, CCDC170, SLC2A13, TADA2A, ILRUN, CXCL16, L2HGDH, ASAH2, MMS19, FBXO21, S100B, UNC5C, COG3, SPRY4, ACOT12, SLC35D1, NINJ1, PIN4, C1D, TPX2, SHC3, PLD2, NLRP8, ASNSD1,
RAB3GAP1, DNAJC6, ASCC3, IKBKB, THOC7, TP53BP2, NDUFS2, C10orf90, AMBN, CAVIN2, PSAPL1, MTREX, TIMM9, TK1, CTBP1, PCSK2, DVL3, FANCF, SIPA1L3, LAMA5, PADI3, SORBS2, PARP11, FGF17, SIRT6,
ITM2B, ATP6V0A1, MBD5, TBX20, VRK1, SAT2, WIZ, ZNF778, H3-3A, GSTK1, H2BC15, RNF122, ANAPC5, OAZ1, H3-4, COQ6, FBXO36, SLITRK6, ASS1, PDCD4, ST8SIA4, ACOT7, UPF1, MOCS1, GSTA4,
PTPRM, WDR12, TRPM6, SLC25A21, SELENOH, NUDT19, CRAMP1, EPHX2, CHD9, MYL12B, LSM7, VBP1, IGSF9, HECTD2, WIPI1, ACADVL, H3C6, OC90, TAPBP, ITPKC, ETS1, CUL4B, TMEM163, WBP2, FBXO3,
UBE3C, GALK2, NAPA, PRRG4, SRP68, SNRPF, TXLNB, FERD3L, IQGAP2, CRYL1, FGF8, USP13, DHRS7C, HBS1L, PPME1, PAQR8, HADHA, RIMBP2, MANBAL, SSBP3, PDZRN3, SLC25A44, SIGLEC15, NGB, TRMT5,
PHAX, SCRN3, TRO, DCLRE1A, LPIN3, MARCO, FBL, CLEC4A, UGT1A8, UQCRHL, APBA1, CCDST, ARL4D, DDX17, MYO1G, CDK3, CLEC4D, SESTD1, ZNRF2, ATP5PO, ZNF608, SIX3, B4GALT7, C1QL3, MLLT11,
PABPC1L, TAP1, SIGLEC1, RNF215, SBSN, SNRPE, RRP12, EIF2AK1, MED12L, CREBBP, GRSF1, CHMP1A, RGS6, CPEB3, TF, GFUS, HBQ1, REEP5, TDO2, EIF3H, OPRM1, WFDC6, TUSC1, TRPV1, TTI1,
PRDX6, STYXL1, ROR1, TMSB15B, AHNAK2, CDK2, ZNF107, CALU, GM2A, EIF3C, EIF4E3, TRNAU1AP, ZFP14, PPP1R14C, ACBD5, TRMT2B, FER, SLC25A12, ANKRD10, COL25A1, SLC7A7, ZNF787, SALL4, UBE2M, LMO2,
MYBBP1A, ANKRD39, MYL4, SCYL1, KIAA0485, ING3, SMG9, DZIP1, ZBTB26, TTC12, C1orf167, ALG5, LTC4S, MICOS10, STOX2, ALG13, RNF139, ARHGEF11, RPL26, CP, EMILIN2, ASNS, CRMP1, SAXO6, LCTL,
HACD2, CCDC180, TTC29, RPN1, LINC03122, KRT80, DAZAP1, ZNF565, RBM20, SFI1, CMBL, OSGEPL1, ABHD1, ITGB4, SLC22A11, LOC729506, TRIM24, RNF135, RDX, TTLL4, TUBGCP4, SLC16A5, ERICH6B, CHLSN, TYRP1,
POLG2, RASA3, LDAF1, RBM14, CALY, AKNA, ASH1L, OCEL1, AAMP, DCTN2, COG7, AKAP8, SLC1A4, YARS1, METTL14, SMURF1, PRICKLE2, XBP1, ERLEC1, BOLA3, UBQLN3, NECTIN3, TMEM127, CCDC47, CCNL2

Gene list: icSARS CoV_54Hour_23365422_GSE33267
Study: GSE33267
Link: http://www.ncbi.nlm.nih.gov/geo/query/acc.cgi?acc=GSE33267
